Organism: Homo sapiens
Source: CM4AI KOLF21J CRISPRi Gene Perturbation Atlas, Harmonizome

Up-regulated genes (237):
ABCA10, ACADL, ACOT12, ACRBP, ACSL6, ADAM2, ADAMTSL2, ADAP1, ADGRE3, AGXT2, ALDH8A1, AMIGO1, ANKDD1B, ANKRD33, APOLTP, AQP1, ARHGEF33, ARL4C, ASAP1, AZIN2, B3GLCT, BHMT, BOLL, C10orf95, C11orf16,
C1orf162, C1orf216, C1QTNF1, C7orf57, CAD, CBL, CBY3, CCDC87, CCN3, CD28, CEP290, CERS3, CFAP70, CFAP74, CHAD, CHCT1, CLCNKA, CLCNKB, CNTNAP3B, COPS9, CRH, CRYGB, CTAGE9, CTSS, CYB561D1,
CYP2J2, CYP4Z1, DDTL, DDX4, DEUP1, DHDH, DHX34, DMP1, DNAH6, DUSP8, DYNAP, EIF4G3, EMC8, EMX2, EN2, ERC1, EXTL1, EYA4, F7, FADS1, FAM204A, FAM43B, FCRLB, GABRA4, GADL1,
GATA2, GGT1, GIPC3, GMFG, GNG8, GPR146, GPR151, GPR52, GTSF1, GUCY2D, GZMM, HDHD5, IGSF22, IL1RN, IL4, INPP5F, ITGA11, ITGBL1, KCNE2, KCNH1, KCNK15, KHDC4, KLHL9, KLK14, KRT3,
KRTAP13-4, LBHD1, LGSN, LOX, LRRC38, LSMEM1, LTF, LTV1, LURAP1L, MAMDC4, MAP3K6, MDFIC2, MMD2, MMEL1, MRPL53, MS4A13, MUC16, MUCL1, MX1, MYO5A, MYO9B, NAPSA, NIBAN3, NIPAL4, NIPSNAP3B,
NMT1, NOTCH4, NOXO1, NPAP1, NPHS1, NPIPA8, NPIPB8, NPM2, NRAP, NUDT21, NUGGC, OASL, OR10A6, OR2B6, OR51B5, OR51M1, OR56A4, OR6C4, ORM2, OVOL1, OXTR, PCP4L1, PDE12, PDE1B, PDXDC1,
PHGR1, PKD1L1, PLAC1, PLIN4, PNMA5, PNMA8B, POU2F3, PRG2, PRM1, PRODH, PRR19, PTPRC, RAB27B, RANBP3L, RAP1GDS1, REC114, RMI1, RSPH4A, RSPH9, S1PR1, SERINC3, SGCG, SHC4, SHISA7, SIAH3,
SIDT1, SLC14A1, SLC17A6, SLC17A8, SLC20A1, SLC22A6, SLC22A8, SLC37A2, SLC5A11, SLC5A7, SLC5A8, SMIM36, SNAP25, SNTN, SNX14, SPAAR, SPEGNB, SPOCK2, SPRR2F, SPTBN5, SSC5D, ST6GALNAC1, ST6GALNAC2, STAB2, SULT2B1,
SV2B, TDO2, TEAD4, TERB1, TGM3, TIGD3, TMEM176A, TMEM191C, TMEM213, TMEM229B, TMIGD3, TMPRSS4, TMPRSS7, TNFSF9, TNNI3K, TRMT6, TSHZ1, TTBK1, TTC9B, UBAP1, UGGT1, ULBP1, USP35, VPS51, WASHC1,
WFDC13, WFDC6, WNT4, ZBP1, ZNF221, ZNF232, ZNF324, ZNF384, ZNF469, ZNF484, ZNF703, ZNF835

Silenced gene: EOGT
